Gene set: LJP005 BT20 24H-CGP-60474-10
Species: Homo sapiens
Database: Enrichr library LINCS L1000 Chem Pert
Set type: genes differentially expressed after treatment with a drug or compound
Resource: https://clue.io/

Up-regulated or higher (103):
SCD, HSD11B1, ELN, COL6A3, IL6, WT1, F13A1, TFPI, ENPP2, THBS2, SRPRA, IFITM1, STC1, ALDH7A1, CXCL8, COL1A1, SCG5, PRKCB, TNC, MYLK, APOB, MAN2B1, CCN2, CHN1, TXNDC9,
CKB, NIBAN1, LAGE3, LOC100170939, SMA4, PLPP1, THY1, SELENOP, ATP6V1D, AQP9, TYROBP, BAG2, ADAMTS1, ISG15, RAB20, AGT, FST, ECM1, LTBP1, SULF1, ALB, IFRD2, MXI1, SPON1, SPARCL1,
ACTG2, CCN1, GPR137B, SEL1L3, PTPRD, IL13RA2, CCL20, CST7, MXRA7, IGFBP3, GPNMB, GOLGA8B, CFB, PAX6, PTPRK, GSAP, FLRT2, SERPINF1, GLIPR1, REEP5, IL10RA, RIDA, COL6A1, IL7R, GAGE3,
AMFR, GOLGA8A, LOC100272216, ANKRD36B, MEIS1, CHI3L1, STEAP1, RBP4, PDLIM3, SDC2, ESR1, CPE, RAMP1, COL6A2, TCF4, IGFBP2, TMSB15A, SLC1A3, COLEC12, MAN2A1, SH3GL3, ASPN, FHL1, RRAGD, TTR,
E2F2, CNN1, LYZ

Down-regulated or lower (93):
TP53, KRT7, TIMM9, ADNP, IVNS1ABP, CANT1, SOX9, GLDC, INHBB, TCF7L2, SERPINB9, RAD23B, HMOX1, SF3B3, KLF5, RNPS1, XPO7, ARL6IP1, LBR, ERBB2, STAU1, PRMT1, CLTC, FGFR2, RANGRF,
CCNA2, DNAJB1, KRT14, S100A6, HES1, ATMIN, CCNB2, KPNA2, PRKCD, PLK1, IGFBP6, PIP5K1B, ATP1B1, CARD10, TIPARP, TOP2A, AKR1B1, LASP1, GPRC5A, UBE2C, SYNCRIP, TPX2, RET, B4GALT5, RAE1,
SFN, HSPA6, SMC4, CXCL14, NUP98, PHLDA1, FOXO3, ANXA3, SLC16A3, NPR3, FHL2, SCAND1, ALDH1A1, CD24, SPTBN1, MARCKS, CDC20, UBE2S, CEACAM5, SEPTIN9, ATF5, BLMH, CSE1L, LGALS3BP, AURKA,
STAT1, COTL1, CDC25B, KIF14, NR2F6, MKNK2, MKI67, NQO1, CLTA, CDH1, NFIB, MTUS1, MALL, USP22, BASP1, GPX2, NEDD9, ZC3H4
